# Hydroxyfasudil_NCI-H1573

Organism: Homo sapiens
Source: Harmonizome dataset Tahoe Therapeutics Tahoe 100M Perturbation Atlas
Set type: drug perturbation
Association: gene-drug perturbation associations by differential expression of gene following drug perturbation
Measurement: gene expression by RNA-seq

Hydroxyfasudil perturbation in NCI-H1573 cell line (Tahoe Therapeutics)

Increased expression (100):
HSP90AA1 EGFR ENO1 RPS3 EXT1 HSP90AB1 SEMA3C FAM13A UBC CYP24A1 SLTM TBC1D22A PDE4D HSPD1 HSPA8 TES THSD4 FTL LGALS12 NR3C1 RPS8 NFKB1 DOCK1 PITPNC1 HSPA1A
PRRC2C CXCL8 SEC61G PCBP2 ABL2 GLS2 RPLP1 RPL11 IRS2 GPHN ANKRD12 NAMPT LINGO2 CUL4A CPE RPS17 MT2A UVRAG CRIM1 TPT1 RUNX1 BZW1 RPS6 PLOD2 SHANK2
SON NIPBL NAP1L1 HOMER1 ATP2B1 RPS12 MYL6 ARHGAP21 HERC4 KCNMA1 PABPC1 TOP1 EIF1 AREG ASPH APLP2 RAD51B RPL37A IMMP2L SGMS2 WNK1 GRB10 PTK2 EIF2AK2 EIF4A1
SAMD4A IGF2BP2 LAMB3 RPS27 MACF1 NPM1 ANKRD11 DYNC1H1 DHX15 TPI1 RPL12 KTN1 KIAA1217 LAMA4 KIAA0040 CTNNA1 ATP1B3 RBM26 RALGAPA2 ITGA2 LIMCH1 RICTOR MAP7 RPL7 RACK1

Decreased expression (100):
ERO1A, NDRG1, TXNRD1, PHLDA1, EGR1, IGFBP3, CEACAM5, TMSB10, HSPA5, CEACAM6, H1-0, HDLBP, ACTG1, OSMR, PTPRM, LOC112694756, GPRC5A, PTGS2, CAV1, LDHA, SEC31A, TMEM165, VCL, TPM4, MAP3K20,
GNB1, GSK3B, KRT7, CD55, CCND1, NABP1, AKAP12, BLZF1, RAB1A, SCEL, SOD2, P4HB, DDX17, ANXA2, SEMA4B, MCU, PKM, PYGL, RAB27B, HMGA1, CANX, PATJ, ATG7, AGR2, PTMA,
MAML3, GNAS, ABLIM1, RAP2B, ZBTB20, LPP, IER3, SRP54, IQGAP1, PERP, AFF4, CD163L1, WASF2, DKK1, ZC3H11A, BMPR2, GNPDA1, KDM3A, TENT5A, ZNF217, TRAM1, MCL1, GM2A, NFKBIZ, MKI67,
KRT8, FTH1, ERRFI1, POTEF, RIGI, ADAM10, N4BP2, FGD6, EFNA5, CST3, CBL, NCOA3, UBE2B, HOOK2, BMP7, ARID2, FRY, KPNB1, BRWD3, BIRC3, S100A11, IGFBP5, MYL12A, NDFIP1, MAP4K3
